Organism: Homo sapiens
Source: Enrichr library Proteomics Drug Atlas 2023
Set type: proteins whose abundance changes after treatment with a compound
Resource: https://www.nature.com/articles/s41587-022-01539-0

Up-regulated or higher (144):
ROBO3 WASF3 ELOB RPS21 MERTK REXO2 MEMO1 SLC3A2 RPL37A HTT ABRACL TFG COQ9 OTUD6B S100A6 ATG13 CBFA2T2 BAIAP2 COG8 SLF2 LYPLA1 EEF1E1 RBM3 FEM1C PPP2R5C
MID1IP1 FTL YAE1 GATD1 TXNL4B HAUS1 COMMD6 RPS23 MRPL51 TLE5 BOLA2 RBM42 CEP70 PROSER2 MAT1A ZNF587B BET1 GNG12 B2M CIAO2B TRMT112 POLR2L MALSU1 ELP5 FTSJ3
PAFAH1B2 POLR1D MICOS10 GMCL2 H3C1 CDON FSTL3 F3 NIPA2 FAM20C GNAQ RNF111 SELENOT SDC1 CTTN USP19 XBP1 NFYA ZNF548 POLR2K RPL19 ZNF302 HIKESHI CTDNEP1 AP5S1
PRSS23 IFITM3 TUBB FGF2 DCTPP1 TOMM5 MAGEA6 BID GAMT CYP24A1 XRCC3 SUMO1 CBX7 SLC7A2 ZKSCAN2 PSMC1 PDCD2L TMEM101 AURKB MIEN1 FBXO31 ANAPC16 PAH BDNF SNRPD1
CHSY3 CFAP57 PLD2 RNF115 SAXO6 POLR2D GREB1 MRPL57 EEF2KMT SYNE1 RIDA GLO1 PLEKHB2 PDE2A TK1 MRFAP1 TIMM10B RPL10 ELOC ATXN2 UCHL3 NEU1 BOLA1 DNAH6 GPX4
FGFR2 OGFOD3 SAMD12 BRCC3 METTL22 APBB1 TCEANC2 PLEKHH2 TMEM14C ZNF394 PTPN18 IFT57 MRPS14 TMC7 RPL34 KCNK5 RPL27 DEGS1 CAVIN2

Down-regulated or lower (142):
MT1X, MAGEB1, TRIB3, KLC1, DIXDC1, MTSS2, REV3L, SEMA3B, PRMT6, YIPF1, NFU1, RPAIN, TENT5A, PDLIM3, ACE, TNNC2, MARVELD3, BBS9, NEIL1, SLC25A37, AZIN1, MFSD8, ZXDB, TNFRSF21, PSME1,
ICAM1, DOCK11, HACE1, PLEKHA4, PARPBP, COQ4, GALNS, CLTB, PIM1, ZDBF2, DLG1, DNAH1, MT1F, ATP2A1, NFIB, ARG2, CDK2AP1, CDC42EP3, SLC1A1, COL13A1, CLTCL1, DPYD, ZNF652, S100PBP, PTPRB,
BLOC1S3, GTF2IRD1, CTHRC1, DOHH, TIAM2, KPTN, MYL3, PEX14, PDIA4, ZNF766, F2RL1, SBSN, AZGP1, TPM4, TCEAL8, ZFP64, RPLP1, PPP1R2B, TMEM51, CLN8, DYNLT3, TFCP2L1, CDC42EP2, ANXA6, ZNF354A,
BCL6, TCOF1, DAP, TLE1, ISL2, TMEM134, KDM6B, SENP7, USH2A, DNAJC10, AKT1S1, CES3, DST, ZBTB38, MXRA7, FGFBP1, PSEN2, NAA38, ZNF175, F13A1, ENTPD2, SYTL2, GJC1, TTYH3, BDP1,
VGF, ZNF780A, GRAMD4, LAMC2, MRPL12, LIME1, PXMP2, ARL14EPL, ZNF304, MCF2L, CWC15, CBY1, HPCAL4, FAT2, SAMD8, AREL1, CMC4, CYP4V2, CLASP1, PHF1, HEXIM2, SERINC5, CHKB, MCTP2, ATP6V0A1,
WASHC2C, CALM2, ZNF91, SATB1, MEGF9, SORBS1, SDHAF4, JPT1, CMPK2, SIGIRR, RAD9A, FPGT, DYRK2, LRP10, ITGB8, VSNL1, FHIT

Gene set: Orteronel
